Organism: Homo sapiens
Source: Harmonizome dataset DeepCoverMOA Drug Mechanisms of Action
Set type: drug perturbation
Association: gene-small molecule associations by differential expression of gene following small molecule perturbation
Measurement: protein expression by mass spectrometry

High expression (98):
- TREX1 (three prime repair exonuclease 1)
- ADCK1 (aarF domain containing kinase 1)
- FN1 (fibronectin 1)
- ISL2 (ISL LIM homeobox 2)
- CRPPA (CDP-L-ribitol pyrophosphorylase A)
- SGCE (sarcoglycan epsilon)
- ZBED6 (zinc finger BED-type containing 6)
- BAIAP2 (BAR/IMD domain containing adaptor protein 2)
- SOCS2 (suppressor of cytokine signaling 2)
- ANKRD12 (ankyrin repeat domain 12)
- DEPDC7 (DEP domain containing 7)
- RNF19B (ring finger protein 19B)
- SEMA3B (semaphorin 3B)
- SLC23A2 (solute carrier family 23 member 2)
- WDR90 (WD repeat domain 90)
- FAM86B2 (family with sequence similarity 86 member B2)
- IFITM3 (interferon induced transmembrane protein 3)
- CD63 (CD63 molecule)
- TAPT1 (transmembrane anterior posterior transformation 1)
- MFSD8 (major facilitator superfamily domain containing 8)
- TDRD9 (tudor domain containing 9)
- PTK6 (protein tyrosine kinase 6)
- SZT2 (SZT2 subunit of KICSTOR complex)
- RMDN2 (regulator of microtubule dynamics 2)
- BLOC1S4 (biogenesis of lysosomal organelles complex 1 subunit 4)
- SON (SON DNA and RNA binding protein)
- LRRC46 (leucine rich repeat containing 46)
- RBL2 (RB transcriptional corepressor like 2)
- PAFAH1B2 (platelet activating factor acetylhydrolase 1b catalytic subunit 2)
- TNFRSF12A (TNF receptor superfamily member 12A)
- PAG1 (phosphoprotein membrane anchor with glycosphingolipid microdomains 1)
- COL17A1 (collagen type XVII alpha 1 chain)
- CHRD (chordin)
- MEF2A (myocyte enhancer factor 2A)
- SYNE4 (spectrin repeat containing nuclear envelope family member 4)
- INO80B (INO80 complex subunit B)
- RBM20 (RNA binding motif protein 20)
- FAM135A (family with sequence similarity 135 member A)
- KCNAB2 (potassium voltage-gated channel subfamily A regulatory beta subunit 2)
- ZNF14 (zinc finger protein 14)
- ALG13 (ALG13 UDP-N-acetylglucosaminyltransferase subunit)
- ERICH5 (glutamate rich 5)
- PTPRD (protein tyrosine phosphatase receptor type D)
- SAMD8 (sterile alpha motif domain containing 8)
- ZNF319 (zinc finger protein 319)
- PLEKHA4 (pleckstrin homology domain containing A4)
- PLCB4 (phospholipase C beta 4)
- C12orf57 (chromosome 12 open reading frame 57)
- SLC12A4 (solute carrier family 12 member 4)
- GID8 (GID complex subunit 8 homolog)
- CDC42EP2 (CDC42 effector protein 2)
- TRIM68 (tripartite motif containing 68)
- RAB8B (RAB8B, member RAS oncogene family)
- CDC42SE2 (CDC42 small effector 2)
- ILRUN (inflammation and lipid regulator with UBA-like and NBR1-like domains)
- ZBTB17 (zinc finger and BTB domain containing 17)
- TAF10 (TATA-box binding protein associated factor 10)
- FTL (ferritin light chain)
- CALU (calumenin)
- B4GALNT1 (beta-1,4-N-acetyl-galactosaminyltransferase 1)
- CFAP410 (cilia and flagella associated protein 410)
- RBMS1 (RNA binding motif single stranded interacting protein 1)
- HSBP1 (heat shock factor binding protein 1)
- VIM (vimentin)
- MSMO1 (methylsterol monooxygenase 1)
- NDUFAB1 (NADH:ubiquinone oxidoreductase subunit AB1)
- IFFO2 (intermediate filament family orphan 2)
- LYRM7 (LYR motif containing 7)
- KDELR3 (KDEL endoplasmic reticulum protein retention receptor 3)
- SENP8 (SUMO peptidase family member, NEDD8 specific)
- PRIMPOL (primase and DNA directed polymerase)
- TMEM39B (transmembrane protein 39B)
- CEP70 (centrosomal protein 70)
- YBX3 (Y-box binding protein 3)
- ACSL6 (acyl-CoA synthetase long chain family member 6)
- FBXL15 (F-box and leucine rich repeat protein 15)
- NMRAL1 (NmrA like redox sensor 1)
- GPRC5B (G protein-coupled receptor class C group 5 member B)
- TSC22D4 (TSC22 domain family member 4)
- MRAS (muscle RAS oncogene homolog)
- PKHD1 (PKHD1 ciliary IPT domain containing fibrocystin/polyductin)
- USP20 (ubiquitin specific peptidase 20)
- ADAM22 (ADAM metallopeptidase domain 22)
- SCARB2 (scavenger receptor class B member 2)
- COQ9 (coenzyme Q9)
- REEP1 (receptor accessory protein 1)
- RNF145 (ring finger protein 145)
- CNEP1R1 (CTD nuclear envelope phosphatase 1 regulatory subunit 1)
- ZCRB1 (zinc finger CCHC-type and RNA binding motif containing 1)
- PRKCE (protein kinase C epsilon)
- APLF (aprataxin and PNKP like factor)
- ATP9B (ATPase phospholipid transporting 9B)
- FARP2 (FERM, ARH/RhoGEF and pleckstrin domain protein 2)
- PEX12 (peroxisomal biogenesis factor 12)
- UBL7 (ubiquitin like 7)
- SPEG (striated muscle enriched protein kinase)
- AASDH (aminoadipate-semialdehyde dehydrogenase)
- ALOXE3 (arachidonate epidermal lipoxygenase 3)

Low expression (100):
- COL7A1 (collagen type VII alpha 1 chain)
- PIP (prolactin induced protein)
- TEN1 (TEN1 subunit of CST complex)
- IFI30 (IFI30 lysosomal thiol reductase)
- S100PBP (S100P binding protein)
- TRIM29 (tripartite motif containing 29)
- HERC3 (HECT and RLD domain containing E3 ubiquitin protein ligase 3)
- GREB1 (growth regulating estrogen receptor binding 1)
- SH2B2 (SH2B adaptor protein 2)
- SBSN (suprabasin)
- KMT2B (lysine methyltransferase 2B)
- TM7SF2 (transmembrane 7 superfamily member 2)
- TTN (titin)
- ZG16B (zymogen granule protein 16B)
- RHBDF1 (rhomboid 5 homolog 1)
- HIPK3 (homeodomain interacting protein kinase 3)
- MYL3 (myosin light chain 3)
- BRMS1L (BRMS1 like transcriptional repressor)
- ITFG2 (integrin alpha FG-GAP repeat containing 2)
- TTLL4 (tubulin tyrosine ligase like 4)
- FXN (frataxin)
- WDR5B (WD repeat domain 5B)
- NPHP3 (nephrocystin 3)
- FCHO1 (FCH and mu domain containing endocytic adaptor 1)
- ZNF776 (zinc finger protein 776)
- OLFM2 (olfactomedin 2)
- ICAM1 (intercellular adhesion molecule 1)
- DYRK2 (dual specificity tyrosine phosphorylation regulated kinase 2)
- SGSH (N-sulfoglucosamine sulfohydrolase)
- POLR1H (RNA polymerase I subunit H)
- COL2A1 (collagen type II alpha 1 chain)
- PTPDC1 (protein tyrosine phosphatase domain containing 1)
- RPP25 (ribonuclease P/MRP subunit p25)
- ESYT2 (extended synaptotagmin 2)
- ANK2 (ankyrin 2)
- MIMS2 (mitochondrial inner membrane structural 2)
- TNFAIP1 (TNF alpha induced protein 1)
- H1-6 (H1.6 linker histone, cluster member)
- BLOC1S2 (biogenesis of lysosomal organelles complex 1 subunit 2)
- ITGB1 (integrin subunit beta 1)
- NR4A1 (nuclear receptor subfamily 4 group A member 1)
- PLEKHG6 (pleckstrin homology and RhoGEF domain containing G6)
- POF1B (POF1B actin binding protein)
- GJC1 (gap junction protein gamma 1)
- ZFP90 (ZFP90 zinc finger protein)
- BFAR (bifunctional apoptosis regulator)
- ODF2L (outer dense fiber of sperm tails 2 like)
- OSER1 (oxidative stress responsive serine rich 1)
- LCORL (ligand dependent nuclear receptor corepressor like)
- CCDC150 (coiled-coil domain containing 150)
- RARG (retinoic acid receptor gamma)
- MPV17 (mitochondrial inner membrane protein MPV17)
- CERCAM (cerebral endothelial cell adhesion molecule)
- MYRF (myelin regulatory factor)
- PLAUR (plasminogen activator, urokinase receptor)
- TENT5A (terminal nucleotidyltransferase 5A)
- IFT70A (intraflagellar transport 70A)
- CHST3 (carbohydrate sulfotransferase 3)
- MBNL2 (muscleblind like splicing regulator 2)
- SNX19 (sorting nexin 19)
- SOX13 (SRY-box transcription factor 13)
- TUB (TUB bipartite transcription factor)
- MAST1 (microtubule associated serine/threonine kinase 1)
- MRFAP1 (Morf4 family associated protein 1)
- RUBCN (rubicon autophagy regulator)
- ZNF669 (zinc finger protein 669)
- PGAP4 (post-GPI attachment to proteins GalNAc transferase 4)
- FBXL14 (F-box and leucine rich repeat protein 14)
- LMLN (leishmanolysin like peptidase)
- RGPD2 (RANBP2 like and GRIP domain containing 2)
- FOXM1 (forkhead box M1)
- RNF4 (ring finger protein 4)
- ARHGEF35 (Rho guanine nucleotide exchange factor 35)
- IFT52 (intraflagellar transport 52)
- MYO18B (myosin XVIIIB)
- TRIM39 (tripartite motif containing 39)
- PHLDB3 (pleckstrin homology like domain family B member 3)
- SYNPO (synaptopodin)
- IRX4 (iroquois homeobox 4)
- ANKLE1 (ankyrin repeat and LEM domain containing 1)
- TTC7A (tetratricopeptide repeat domain 7A)
- ZNF92 (zinc finger protein 92)
- ZNF623 (zinc finger protein 623)
- IRAK2 (interleukin 1 receptor associated kinase 2)
- MYPOP (Myb related transcription factor, partner of profilin)
- COL1A1 (collagen type I alpha 1 chain)
- RNASE4 (ribonuclease A family member 4)
- SLC25A14 (solute carrier family 25 member 14)
- TSLIG3C (tRNA splicing ligase complex subunit 3C)
- TIGD5 (tigger transposable element derived 5)
- RAD51D (RAD51 paralog D)
- GET1 (guided entry of tail-anchored proteins factor 1)
- MEST (mesoderm specific transcript)
- PCDHGA10 (protocadherin gamma subfamily A, 10)
- LSM11 (LSM11, U7 small nuclear RNA associated)
- PPM1H (protein phosphatase, Mg2+/Mn2+ dependent 1H)
- B2M (beta-2-microglobulin)
- KIF21B (kinesin family member 21B)
- BRD8 (bromodomain containing 8)
- AMPD1 (adenosine monophosphate deaminase 1)

Gene list: GSK189254A
Link: https://pubchem.ncbi.nlm.nih.gov/compound/9798547
